Organism: Rattus norvegicus
Source: Enrichr library DrugMatrix
Set type: genes differentially expressed in rat or human cells and tissues after a compound
Resource: https://ntp.niehs.nih.gov/drugmatrix/

Up-regulated or higher (297):
A2m, Abhd14b, Acad8, Acadvl, Acp2, Acp3, Adprs, Agxt2, Aif1, Akr1a1, Alb, Amfr, Amigo3, Anapc11, Aph1a, Apoa1, Arcn1, ARD1, Arf5, Asgr2, Atp5mc1, Azgp1, Baat, Bach1, Bcas2,
Bri3, Bsg, Btf3, C18h18orf32, C1s, C3, C4bpa, C4bpb, C5h1orf210, Cavin3, Ccs, Cd302, Cfi, Ciao2a, Cldn3, Clpp, Clu, Cmc1, Col18a1, Comt, Copb2, Cox17, Cox18, Cox7b, Cp,
Cpb2, Cpn1, Creg1, Creld2, Ctss, Cxcl1, Cycs, Cyp1a2, Cyp2a2, Cyp3a18, Cyp3a23-3a1, Ddx1, Desi2, Dhrs1, Dnajc3, Uox, Dph3, Dus1l, Dusp11, Eef1b2, Eef1g, Lbp, Eif2s1, Eif2s2, Eif4a1,
Emc3, Enpp2, Erp29, Etf1, Exosc4, F10, F5, Fabp7, Fgb, Fkbp11, Fkbp1a, G0s2, Gadd45a, Gc, Gda, Gdf15, Gdi2, Gemin6, Glmp, Glyatl2, Gmppa, Gnb1, Gne, Gpat4, Grhpr,
Grpel1, Gss, Gsta2, Gstm1, Gsta3, Gtf2b, Haao, Herpud1, Hmox1, Hoga1, Hp, Hpn, Hprt1, HSD3B, Hspa13, Hspa5, Iah1, Ipo7, Isyna1, Itm2c, Jade1, Jtb, Khk, Pnp, Klkb1, Krcc1,
Lamp1, Lamtor1, Lcat, Lcn2, LOC100912041, LOC120101643, LOC366772, LOC498277, LOC685548, Lrp1, Lsm8, Lsr, Lurap1l, Manbal, Manf, Mat1a, Mbd3, Mbl1, Mgat2, Mrpl17, Mrps24, Mrps25, Msmo1, Mtch2, Mtor,
Myd88, Naxe, Ndufb8, Nedd8, Nipsnap1, Npc2, Npm1, Nrbp2, Nupr1, Orm1, Ostf1, P4hb, Pacsin3, Pbld1, Pcolce, Pdia3, Pdia4, Pemt, Pfdn5, Pigu, Pla1a, Plac8, Plrg1, Pold4, Polr2c,
Polr2i, Ppp1ca, Ppp1cc, Prdx1, Prdx4, Prkd3, Proc, Prxl2b, Psma1, Psmb10, Psmb3, Psmb7, Psmd12, Psmd13, Psmd3, Psmd4, Psme3, Psph, Pth2r, Pts, Puf60, Rab17, Rbm25l1, Rcl1, Rdh11,
Retreg1, Rexo2, Rhov, Rnf139, Rnls, Rpl10a, Rpl21, Rpl29, Rpl32, Rpl39, Rpl6, Rpp25l, Rps10, Rps11, Rps15, Rps17, Rps19, Rps20, Rps3a, Rps6, Rpsa, Rraga, RT1-Da, S100a9, Samm50,
Sar1b, Sc5d, Sdc2, Sdf2l1, Sec11a, Sec11c, Sec22b, Serp1, Serpina10, Serpina11, Serpina3m, Serpina3n, Serpina7, Serpind1, Serping1, Sertad1, Sh3gl3, Slc17a5, Slc22a7, Slc25a10, Slc27a2, Slc37a4, Slpi, Smim14, Smpd1,
Sod2, Spcs3, Srm, Srsf5, Stap2, Stat3, Swi5, Taldo1, Tarbp2, Tbca, Tceal9, Timm13, Tm4sf4, Tmed2, Tmed9, Tmem126a, Tmem176a, Tmem205, Tmem223, Tmem50a, Tmt1a, Tnfrsf9, Tor1a, Tprg1l, Tpsb2,
Tpt1, Trappc6a, Trir, Tst, Tuba1b, Ubl4a, Ugt2b15, Unc5a, Ung, Uqcc2, Use1, Usp5, Vps25, Vps29, Vtn, Wdr12, Wfdc2, Ybx1, Ypel3, Yrdc, Zeb1

Down-regulated or lower (303):
Pon2, Calm2, Sccpdh, Ehhadh, Prg2, Glul, Cxxc5, C9, Vrk3, Kank1, Dynlt3, Vmp1, Rnase4, Stard7, Ei24, Sult2a1, Ccl6, Abcc2, Txn1, Apoe, Ppif, Esd, Asic3, Arap1, Smad5,
Lman1, Hao2, Mlycd, Maob, Adh1c, Tm9sf2, Cbs, Vdac2, Pgcka1, Tent2, Nlgn2, RGD1565889, Adora3, Itih3, Rrp7a, Dnpep, Pcbp1, Gck, Pxmp2, Timm10, Rnf130, Egfr, Akr1d1, Apcs, Akr1c14,
Rpl12, Stt3b, Sub1, Son, Acadl, LOC120102456, Aldh3a2, Rbm39, Ctsf, Slc39a8, Wbp2, Slco2b1, Slc25a25, Cyp2e1, Ftcd, Gckr, Tln2, Lypla2, Tsen34, Xpo7, Tubb4b, Canx, Dhtkd1, Mfn2, Tmcc2,
Dgat2, Stac3, Cyp7a1, Map2k5, Selenop, Lyplal1, Cdc50a, Ethe1, Isca2, Lipc, Pon1, Cth, Aldh6a1, Uqcrc2, Acads, As3mt, Sult1a1, Napa, Carhsp1, Ces1c, SULT1C1, Acy1, Atp5mc2, Clpx, Rida,
Ppp1r3c, Hmga2, Prodh2, Cmbl, Ephx2, Dcxr, Cops9, Icam1, Fetub, Mtarc1, Depp1, Rpl10, Cdip1, Diaph1, Marchf6, Selenof, Acox1, Ldhal1, Perp, Hibadh, Pck1, Zfand6, Psmd2, Nfe2l2, Lamp2,
Acaa1b, Ubl3, Mrps5, Pnrc1, Ugdh, Mpp1, Urod, Vps51, Otc, Nipsnap3a, Crot, Tacr1, Atp6ap2, Hspe1, Eif5, Upb1, Nptxr, Ndufa3, Slc25a20, Asgr1, Ppp1cb, Lage3, Inhbe, Cdo1, Fasn,
Uqcrh, Fahd2a, Hadh, Fads2, Acaa2, RGD1565157, RGD1564906, Nsdhl, Abi1, Rab5if, Faap24, Spp2, Atp1b1, Cox5a, Gnmt, Dpys, Srsf11, Acsl1, Urah, Insig2, Cops2, Rbp1, Nit2, Phb2, Acss2,
Ibsp, Cyp2f4, Atp5f1a, Irf2bpl, Tfrc, Mrps7, Nrep, Apoc1, Sert1, Ahcy, Adi1, Ankrd13c, Cebpa, Kynu, Dpyd, Psmc1, Papss2, Tspan12, Fads1, Dstn, Selenbp1, Hmg20b, Pah, Cyp2c11, Tsc22d1,
Ebp, Sod1, Cdh1, Mpc1, Cyp2c6, Cul3, Mgat3, Hnrnpm, Atp5f1c, Ppa1, Acly, Tsku, Kcna2, Bkgd, LOC100125365, Apoa5, Med1, Glod5, Cyp4f6, Popdc2, Srd5a1, Notch2, Mpnd, Sult1e1, Pabir1,
Secisbp2l, Rps8, Ca3, Mgst1, Pgam1, Erlin1, Cxcl12, Pecr, Acadm, Gk, Zfp36l1, Decr1, Atp5mc3, Pklr, Tcp1, Avpr1a, Tmem14c, Gamt, Ghdc, Bckdhb, Tat, Hrg, Lhpp, Hnrnpk, Vegfa,
Adtrp, Gbe1, Dab2ip, Pgk1, Dapk1, Pyroxd2, Sdhd, Pacc1, Mrps23, Aadac, Dmgdh, Snx3, Mtarc2, Slc22a1, Slc19a2, Csrp1, Rbis, Nr1h4, Cltc, Anxa1, Snw1, Rcbtb2, Gjb1, Acsl4, Slc38a2,
Osgin1, Alcam, Plpbp, Pgrmc2, Mdh2, Plbd2, Sypl1, Vdac3, Alas2, Ephx1, Chst10, Ddc, Capn15, Serpina3c, Scp2, G6pc1, Amacr, Tars1, Pigr, Fbxo9, Arl2bp, Ldha, Rbbp7, Cept1, Fabp1,
C17h6orf62-ps1, Mrpl15, Enpp3

Gene list: Sulindac-64 mg/kg in Corn Oil-Rat-Liver-5d
